Gene list: BRD-K19429335
Species: Homo sapiens
Database: Harmonizome dataset LINCS L1000 CMAP Chemical Perturbation Consensus Signatures
Set type: small molecule perturbation
Association: gene-small molecule associations by differential expression of gene following small molecule perturbation
Measurement: gene expression by L1000 assay

Increased expression (238):
ADNP, SMARCC1, C1orf35, PGM1, MYB, NSMAF, GADD45B, RAB15, RPS24, CUL1, NFRKB, RPSA, RPL4, DAPK1, RBM5, FRY, SNX27, FBXO41, NFX1, NCOA6, MACROH2A1, GABRA5, RPLP0, TCEA1, PILRB,
BECN1, PIK3R5, PRKDC, RUFY1, ARFGEF1, RUSC2, ZC3H4, GPR107, ERCC3, WASHC5, AVEN, RPL21, TDRD3, FAM20B, STIMATE, ZC3H13, MCM7, RPL27, NEK3, ERBB4, CDT1, RPS8, KANK1, RPS14, BTF3,
AUTS2, PAXIP1, ZMYND8, IFFO1, DLGAP2, RARS1, AGTR2, DHRS9, AP3B2, EIF4ENIF1, USP25, RPAP1, AHNAK, SIRPA, RPS4X, IRF5, PALB2, KCNJ6, UPF3B, ZNF281, RPL10A, RPL8, SETDB1, RPS23, TLK1,
RPL10, GJB5, SLC35E2B, INPP5D, RPL27A, CHD1L, EPHB6, KDM5D, TSC22D4, USP9Y, CSF3R, PRMT2, PGAP4, AGBL2, IL13RA1, LIMK2, DEPDC5, RPL17, RAD54L2, MYO10, CUX1, SERINC5, PWP2, RPL30, RPS3A,
REC8, TBC1D9B, XPC, UBXN4, RREB1, ARHGEF10L, RNF111, MAB21L4, SQOR, GORASP2, CHAF1B, GNB5, TRPV6, RPL3, CATSPERB, ECPAS, RPL18, AKAP17A, FGFR3, POF1B, UTY, PARP4, MORC2, NPEPPS, LAD1,
THOP1, WDR73, TRANK1, TRRAP, TMEM143, PDE4DIP, MTREX, MBD1, CYP4F3, NCF2, AP3B1, USH1C, UBE2A, DTX2, NEIL1, MST1R, POLR1HASP, N4BP2L2, RPS16, SLC31A2, RGS14, NAXD, PDXDC1, RPL23A, MYO5C,
AMBRA1, CAMK2A, HOXC4, MUC16, PATJ, TGIF2, CBX5, ANKRA2, RASAL1, AP3D1, ESRP1, RPS3, BCL11A, NUP98, RPLP1, APBB3, MYRF, LRRC42, TULP4, CFAP298, HOOK1, CLK2, DNAAF11, IFT88, RPL39,
THOC2, L3MBTL1, SRF, HDAC9, PKP2, TDRD12, RPS10, CPSF7, NOL8, ARHGAP32, RPS18, LRRC41, CYP3A5, FKBP15, MYO1E, RPL24, SETD1B, FAM153A, NOS1AP, PARD3, CSTB, GPR132, SLC26A6, SON, UGP2,
RPS19, RPL29, DAPP1, TMEM40, NEIL3, GNB3, NUP133, PPWD1, UBAP2, GAB2, TNK2, CPSF1, TRIM5, GPX2, PYCARD, B4GALT2, NCAPD2, CUL4A, ABCF3, PUM1, TMCO6, BAHD1, LIG1, HMX1, IFIH1,
NBR2, IKZF3, ZKSCAN7, TCOF1, PLXNB3, ADAMTSL3, HINT1, FOXJ2, RRP1, PLA2G7, EIF3E, HERC2, TUT1

Decreased expression (176):
S100A13 CLEC3B CISD1 CSRP2 BIRC5 CXCL14 CRY1 MMP10 IL24 COX16 FERMT2 CTNS IL6ST FYN CPED1 NES MTRR TNIP2 HIF1A C1orf50 TTC38 RNF5 MAOB ADRA2A PCDH12
PDSS2 SYNM NDUFAF4 ICAM1 BBS10 CMC2 MMP3 GPD1L MYL12B SLC16A7 PHYH GNG11 CFDP1 MAF ETFB METTL4 LIN7C UGCG TEAD1 ZC3H12A MYL12A GABRA3 ACKR1 SOX5 DYNLT3
PRKAA1 SCARB2 LIFR CCDC59 CXCL13 COTL1 CSF3 SUB1 CXCL6 DIABLO PPAT SLC25A11 GSR CD3D EMC6 AK1 GIMAP5 CDH2 EIF2B1 HOXA5 CHFR POP5 BCL3 TAF11 CXCL1
FBLN5 EBF2 PRKAB1 UBE2D1 CD247 ATG101 DNAJC28 PAQR3 NLGN1 MAFF CHST7 RPIA CLU STX18 ADGRL4 PPP2R5A COX7A2 GPN3 COQ7 ITIH5 MCAM RND3 G0S2 NUP88 STAC
SDHAP1 CHMP3 COX6A1 OLFML3 TNMD EXO5 RRP15 TMSB15A PLPP3 ATF2 GLB1L SOD2 NOL10 ADAMTS8 PPEF1 TPST1 SOWAHC EDNRB CRTAP GDAP2 COL6A2 NR0B2 LGALS8 WFDC1 RNPS1
RBMS3 ANGPTL2 TMCO1 SNX3 PTP4A2 CEMIP2 SORT1 INSL3 DRC8 EIF4A1 CHPT1 ITM2B NGFR TRPV1 RAB8A MYL6 C1QTNF1 RAB1B VPS33A NAP1L1 ALDH1A3 SELE PNMA1 KLRB1 SNX6
LIF SLC5A1 WDCP NEFH BMP5 KLF2 BPGM DDR2 ZNF639 DCAF16 USP46 PIGK GREM2 ABCA8 SLITRK5 HCFC2 DERL2 KARS1 NTAN1 NME7 ATP6V0A4 UBE2NL CDH18 TMOD1 TRAT1
CXCL2
